Organism: Homo sapiens
Source: Harmonizome dataset Tahoe Therapeutics Tahoe 100M Perturbation Atlas
Set type: drug perturbation
Association: gene-drug perturbation associations by differential expression of gene following drug perturbation
Measurement: gene expression by RNA-seq

Increased expression (100):
ASPH, EGFR, THSD4, CYP24A1, NAMPT, HSP90B1, GRAMD1B, TXNRD1, PDE4D, LDHA, SMAD3, FAM13A, LAMC2, FNDC3B, PTPRM, PTMA, MKI67, ENO1, PITPNC1, LANCL2, GCLC, CEACAM6, RPS3, CDCP1, AKR1C1,
LAMB3, DSPP, HSP90AA1, ANKRD11, CEMIP, MACF1, PRRC2C, SHANK2, ACTG1, MYH9, TBC1D22A, DDX17, CES1, ATP1B1, KCNMA1, SEMA4B, CAV1, TMEM45B, AKAP12, ITGB1, CTNNA1, HNRNPU, BZW1, PPP2R2A, MAP3K20,
NGLY1, ARRDC3, NPAS2, PTPRJ, KDM3A, ANXA2, PTGS2, RNF213, EFNA5, DYNC1H1, ARHGAP32, RASA2, RNF145, TLK1, H1-0, HNRNPA2B1, RPL37A, MT2A, MLKL, GPAT3, TBC1D8, NCKAP1, CALM1, SLCO4A1, PKM,
ACSL3, SLMAP, TPT1, LRP1B, NIPBL, RICTOR, TPD52, ZMYND8, KRT18, NRIP1, YWHAZ, TANC2, RNF149, KTN1, KRT7, MYL12A, HSP90AB1, RAB27B, IMMP2L, SERPINB1, RBM39, PTPN12, MAP4K4, USP3, ATP13A3

Decreased expression (100):
GAPDH, EGR1, ARIH1, ERO1A, SEMA3C, BLZF1, PHLDA1, AGO2, INTS6, DSCAM, JMJD1C, NABP1, FTH1, TMTC2, LOC112694756, TJP1, NSUN6, SLC9D1, P4HB, FZR1, CCNL1, SPAG9, RABGEF1, TRAPPC9, RAP2B,
PATJ, OXSR1, AP1G1, NR4A3, SEC31A, NBEAL1, HERC4, CD55, HOMER1, DTNA, PDLIM5, MCL1, NR4A1, ELL2, PHLDB2, UBAP1, CYSTM1, OCLN, PTEN, ABLIM1, ARL5B, BMP6, TTC3, SYAP1, PACS1,
GOSR2, ZSWIM6, NPC1, NR4A2, ST14, ASH1L, ADAM32, TSC22D2, EXT1, MGAT4C, ATP1B3, SRRM2, MACC1, TMEM184B, PIK3R3, VCL, C3orf52, JUN, MORF4L2, AP3S1, HDAC9, VMP1, EYA2, TES, CDK2AP2,
C6orf62, ZBTB35, DHFR, NTN4, FRMD4B, ERN1, WNT2B, CATSPERB, GPRC5A, FOSB, FOS, CDKL5, EZR, RB1, SIK3, FBXW7, MYO1E, NME7, PTPRD, ABL2, FAM193A, SCLT1, MRPS6, MCTP1, MRPS35

Gene list: Apalutamide_NCI-H1573
Apalutamide perturbation in NCI-H1573 cell line (Tahoe Therapeutics)
